Gene list: AZD-7648_hTERT-HPNE
Species: Homo sapiens
Database: Harmonizome dataset Tahoe Therapeutics Tahoe 100M Perturbation Atlas
Description: AZD-7648 perturbation in hTERT-HPNE cell line (Tahoe Therapeutics)
Set type: drug perturbation
Association: gene-drug perturbation associations by differential expression of gene following drug perturbation
Measurement: gene expression by RNA-seq

Increased expression (100):
VIM, AKAP12, SERPINE1, CD44, STC1, FN1, MYH9, TIMP1, MT2A, ITGA2, ITGB1, MYO10, TMSB10, MAP4K4, NDRG1, INHBA, DCBLD2, RPS6, RUNX1, PRRC2C, ASPH, ETS1, CALD1, MSN, B2M,
HSP90AB1, HIVEP2, PABPC1, FAM13A, EMP1, EIF4G2, TRIO, POTEF, PLOD2, SLC2A3, COL6A3, TLN1, GAPDH, ACTG1, NPM1, PPP1R15A, DSPP, ANKRD28, CALM1, FNDC3B, KMT2E, TFPI, KTN1, ENO1, RPS3,
MACF1, APLP2, HNRNPA2B1, MARCKS, MAML2, SPTBN1, ALCAM, EIF3A, TNFAIP3, VEGFA, PFN1, NOTCH2, TPI1, LDHA, SMAD3, HSP90AA1, ATP2B1, ANO6, PPFIBP1, DSCAM, TAPBP, LIMS1, EIF1, CAPN2, DST,
RPL37A, SGIP1, AKAP9, YBX1, ELL2, PALM2AKAP2, TMSB4X, CTSB, BRD2, HSPA8, NAP1L1, PCBP2, MAP1B, LOXL2, GOLGA4, NFKB1, CSDE1, CAVIN1, EIF4A1, TPM3, HNRNPH1, ERC2, NFKBIA, RPS19, BHLHE40

Decreased expression (100):
- GREM1 (gremlin 1, DAN family BMP antagonist)
- HSPA5 (heat shock protein family A (Hsp70) member 5)
- PRKG1 (protein kinase cGMP-dependent 1)
- COL1A1 (collagen type I alpha 1 chain)
- PAPPA (pappalysin 1)
- NPTX1 (neuronal pentraxin 1)
- ADAMTS6 (ADAM metallopeptidase with thrombospondin type 1 motif 6)
- MMP1 (matrix metallopeptidase 1)
- FTL (ferritin light chain)
- HMGA2 (high mobility group AT-hook 2)
- NCKAP5 (NCK associated protein 5)
- OXR1 (oxidation resistance 1)
- TPT1 (tumor protein, translationally-controlled 1)
- PITPNC1 (phosphatidylinositol transfer protein cytoplasmic 1)
- TFPI2 (tissue factor pathway inhibitor 2)
- CEMIP (cell migration inducing hyaluronidase 1)
- ABI3BP (ABI family member 3 binding protein)
- TPM4 (tropomyosin 4)
- MMAB (metabolism of cobalamin associated B)
- REV3L (REV3 like, DNA directed polymerase zeta catalytic subunit)
- FRMPD4 (FERM and PDZ domain containing 4)
- ADAMTS12 (ADAM metallopeptidase with thrombospondin type 1 motif 12)
- MMP12 (matrix metallopeptidase 12)
- TGFBI (transforming growth factor beta induced)
- SAMD3 (sterile alpha motif domain containing 3)
- SEMA5A (semaphorin 5A)
- ROBO2 (roundabout guidance receptor 2)
- ATP13A3 (ATPase 13A3)
- HSP90B1 (heat shock protein 90 beta family member 1)
- FBN1 (fibrillin 1)
- DGKI (diacylglycerol kinase iota)
- IGFBP4 (insulin like growth factor binding protein 4)
- MGST1 (microsomal glutathione S-transferase 1)
- DNER (delta/notch like EGF repeat containing)
- TXNRD1 (thioredoxin reductase 1)
- ITGA11 (integrin subunit alpha 11)
- GK (glycerol kinase)
- ERO1A (endoplasmic reticulum oxidoreductase 1 alpha)
- GBE1 (1,4-alpha-glucan branching enzyme 1)
- FNDC3A (fibronectin type III domain containing 3A)
- NPAS2 (neuronal PAS domain protein 2)
- CANX (calnexin)
- PRRX1 (paired related homeobox 1)
- CDH13 (cadherin 13)
- MAGI2 (membrane associated guanylate kinase, WW and PDZ domain containing 2)
- STC2 (stanniocalcin 2)
- THBS1 (thrombospondin 1)
- COL8A1 (collagen type VIII alpha 1 chain)
- WSB1 (WD repeat and SOCS box containing 1)
- SBF2 (SET binding factor 2)
- GNB1 (G protein subunit beta 1)
- PAG1 (phosphoprotein membrane anchor with glycosphingolipid microdomains 1)
- GRIK5 (glutamate ionotropic receptor kainate type subunit 5)
- PDE4D (phosphodiesterase 4D)
- SLC8A1 (solute carrier family 8 member A1)
- P4HB (prolyl 4-hydroxylase subunit beta)
- IL1B (interleukin 1 beta)
- ZCCHC7 (zinc finger CCHC-type containing 7)
- EFCAB13 (EF-hand calcium binding domain 13)
- RPS24 (ribosomal protein S24)
- TMEM165 (transmembrane protein 165)
- SPARC (secreted protein acidic and cysteine rich)
- INTS6 (integrator complex subunit 6)
- MAML3 (mastermind like transcriptional coactivator 3)
- GFPT1 (glutamine--fructose-6-phosphate transaminase 1)
- SERPINB2 (serpin family B member 2)
- PCDH9 (protocadherin 9)
- CYP1B1 (cytochrome P450 family 1 subfamily B member 1)
- DLC1 (DLC1 Rho GTPase activating protein)
- ANKRD11 (ankyrin repeat domain 11)
- TMEM158 (transmembrane protein 158)
- PTGS2 (prostaglandin-endoperoxide synthase 2)
- ASAP1 (ArfGAP with SH3 domain, ankyrin repeat and PH domain 1)
- MEIS1 (Meis homeobox 1)
- PRR16 (proline rich 16)
- ITGA1 (integrin subunit alpha 1)
- SERPINE2 (serpin family E member 2)
- APBB2 (amyloid beta precursor protein binding family B member 2)
- PLEKHA5 (pleckstrin homology domain containing A5)
- ARHGAP24 (Rho GTPase activating protein 24)
- WNT2B (Wnt family member 2B)
- PDE7B (phosphodiesterase 7B)
- MRPS6 (mitochondrial ribosomal protein S6)
- IGF1R (insulin like growth factor 1 receptor)
- CRADD (CARD and death domain containing adaptor protein)
- TRPC4 (transient receptor potential cation channel subfamily C member 4)
- ADAMTS16 (ADAM metallopeptidase with thrombospondin type 1 motif 16)
- PLIN2 (perilipin 2)
- PSD3 (pleckstrin and Sec7 domain containing 3)
- SOCS5 (suppressor of cytokine signaling 5)
- SEC24D (SEC24 homolog D, COPII component)
- KIAA1549L (KIAA1549 like)
- PLAT (plasminogen activator, tissue type)
- TENT5A (terminal nucleotidyltransferase 5A)
- BMPR2 (bone morphogenetic protein receptor type 2)
- SLC25A36 (solute carrier family 25 member 36)
- RABGEF1 (RAB guanine nucleotide exchange factor 1)
- IPO5 (importin 5)
- GLG1 (golgi glycoprotein 1)
- SEC31A (SEC31 homolog A, COPII component)
